# NPFFR2 knockdown 96h HEPG2

Organism: Homo sapiens
Source: Enrichr library L1000 Kinase and GPCR Perturbations
Set type: genes differentially expressed after knockdown, knockout, mutation or overexpression of the named gene
Resource: https://clue.io/

Up-regulated or higher (300):
AKR1C4, PREPL, GNL3LP1, RGS10, PREX2, ZNF200, WNT11, MKI67, IL5RA, UQCRC2, SH2D3C, ABCB11, LYRM2, ZNF813, APTX, SMG7-AS1, IDI2-AS1, CARHSP1, FOXRED2, NEUROD2, MRPL40, QTGAL, PSMD5, ERCC8, LTF,
OR2W1, CACNB4, INVS, PDCD6, FOXI1, LSM12, WNT1, RAPSN, TK2, GPATCH4, PLAC4, APEH, ELP6, LTA, GABRR2, DNAJB12, RAN, NRXN3, PPIE, AP2B1, TNS4, CYSLTR1, ALAD, TMEM248, TOX,
SLC25A14, MSH6, SLC6A5, NACC2, SASH3, HS2ST1, INPP4B, NIF3L1, PFKFB1, TXNDC15, MED28, HOXD1, HCRTR1, CUL4A, MYBPC3, UGT2B4, NEK1, PAPOLB, POLR3K, NGLY1, ART4, TRMT1L, ZNF613, MYT1L, BSPRY,
CENPA, TSHZ2, FXYD7, PIM2, TNFSF15, HOXA7, DTNB, KLHL4, KLF3, PYROXD1, HABP4, MIR600HG, DLX5, MIR622, ZMYM6, EXOSC2, KIAA0040, LIMD1, PISD, CCZ1B, ATXN2, CLUH, GDF15, WDR19, FABP1,
SIKE1, MED8, ATAD5, PLCB1, MRPL39, ZNF407, ULK4, LEPR, HLA-DRB4, AUNIP, MIS12, TBC1D22B, NSA2, SPTSSA, GGTLC2, FGL1, ACADSB, SNTB2, PARPBP, AARS1, EGR1, OR7E87P, ARMCX4, RBBP9, MAPK4,
SCN1A, SNHG20, MSH4, VWA1, SUCLG2, RNF138, GOLGA8B, PIGL, P4HTM, SLC1A6, ACKR5, RPL6, SMYD5, NEDD8, FCF1, S1PR1, LOC339290, TNFSF11, GRHPR, FAM90A1, SPRYD7, EFCAB11, CCDC70, DTX2P1-UPK3BP1-PMS2P11, UGGT2,
NUDT3, FAF1, SNRNP40, UBE2O, LOC100134713, ZNF484, FAM13C, SNRPB2, SLC6A11, IMPG2, MC2R, LAMP2, GAD2, RCBTB1, PLD3, PHF20, LOC100287590, DELEC1, ULK2, KLHDC2, RALGAPA1, PPARA, FAM86C1P, HMGB1, IL16,
WHRN, NOX3, ACTA2, CLOCK, ACSM1, GRIK3, CCIN, C10orf95, RNASEH2B, C5AR2, SLC12A5, PDHB, ZNF302, GFRA3, STEEP1, LOC100131532, SPATA1, VAX2, CNN3, NCKIPSD, LOC100130354, AGBL5, BTG2, ST8SIA5, HPF1,
FBXL6, AMELX, CDC14A, DHODH, CNTRL, IL3, EVI5, ATXN10, RAB11FIP2, TAF4B, SRI, PRDM9, OGFOD1, NCAPG2, CFAP46, EIF2AK2, ZSCAN32, TMEM254, H4C2, IFNA8, RAD17, GOLGA8A, KCNIP2, PDAP1, MTR,
PTTG2, HTR1F, SORBS2, DKFZP434C153, DRD1, TFIP11, SPICE1, VDAC1, MRTO4, TCOF1, GEMIN6, SEC61B, ZFP2, PIP5K1A, HOXA5, NTRK2, LOC100131510, MRPL16, RSPH14, IBTK, PCBD1, CD300A, RBMY2FP, TIMM22, TEX12,
HNRNPA3P1, N4BP1, ZFP30, TNMD, BIRC5, IRF4, UTP25, ZNF140, PIP5K1C, AGAP2, GALNT8, DOP1A, INPP4A, GEMIN2, CDC40, TIMM50, NLE1, THPO, SIL1, EDN2, MPP2, ELOVL5, RPS6KA5, DNAH2, NKRF,
SNTA1, IL4, PTGS2, MTSS2, AMOT, LIG1, HPS4, NME8, OPRPN, ZNF550, THOC1, ADSL, HES2, NCAN, COQ9, TUBGCP4, LMAN1L, IRF2, ENPP4, ELMO1, ARMC1, ZNF460, PLIN1, PATZ1, APOE

Down-regulated or lower (300):
AADAC, ACP5, ADAM2, ADARB2, AGER, AGTR2, AKAP4, AMH, ANKHD1, ANKS1B, ANXA10, AOC2, AP5Z1, AQP2, ARFGAP1, ARHGAP1, ARHGEF5, ARL14, ARPC5L, ARR3, ATAT1, ATF7, ATG4B, ATP2B4, BAG6,
BAZ2A, BBS9, BCL2, CAMTA2, CASR, CCDC82, CCKBR, CD1A, CDH15, CDK17, CDK5RAP2, CEACAM3, CELF3, CEND1, CENPO, CEP170B, CERNA1, CFAP410, CIC, CISD1, CLK3, CNPY4, CORO1B, COX8A, CPSF1,
CREBZF, CSDC2, CSNK1E, CTSD, CYLC1, DENND2A, DENND4C, DIO3, DLGAP1, DNM1, DR1, DUX1, DYRK1A, ECE2, EGLN2, EIF2B4, ELAVL2, ELAVL3, EMX1, ENOSF1, EPN1, ERC2-IT1, EXOC2, FAAP100, FASTK,
FBXL8, FBXW4P1, FCN1, FCN2, FCN3, FKBP6, FKBP8, FLRT1, FOXL2, FOXO3, FPR2, FURIN, FUT4, GFOD3P, GFRA1, GJB3, GJC2, GNAI1, GORASP2, GP1BB, GPATCH3, GPKOW, GPR162, GPT, GTF2E2,
H2AC4, H2BC3, HAP1, HCG26, HCG4, HERC4, HERC6, HIC1, HIGD1B, HINFP, HIPK2, HNF1B, HNRNPH3, HNRNPM, HP1BP3, HPSE2, HSPB2, HUS1, IGH, IKBKG, IL10RB, IL1RN, IMPA2, IRF1, IRF3,
IST1, KAT8, KBTBD4, KCNK15, KCNQ4, KDM4C, KDM6B, KDM7A, KLF12, KLHL25, KLK14, KLK7, KLK8, KPNA4, KRT19P2, KSR1, L1TD1, LCAT, LFNG, LGALS9, LGI2, LILRA2, LINC01565, LMAN2, LTB4R2,
LY6G6E, MAGEA5P, MAP2K5, MAP3K13, MAPK13, MGAT1, MPC2, MPPED1, MRC2, MSL2, MTCH1, MYL7, NDUFS7, NECTIN1, NEU2, NFIX, NFKBIL1, NKX2-2, NOD2, NOP16, NOS1, NR2F1, NSD3, NT5DC2, NUBP2,
NUP98, OCRL, OR1F2P, OR2H2, PANK4, PANX1, PCDHGB5, PCSK5, PDE12, PEX16, PGPEP1, PGR, PHF1, PHLDA2, PIAS1, PIDD1, PITX1, PKNOX1, PKP3, PLD2, PLEKHH3, PNLIPRP2, POF1B, POLR3B, POU2F3,
POU6F1, PPP1R13L, PPP2R2D, PPP6R1, PRSS1, PSMB6, PSMD2, PTK6, PTPN21, PXMP2, QSER1, RAB27A, RAD51C, RBM19, RBM39, RCE1, RECQL5, RHBDD3, RIPOR1, RIPPLY3, RNF187, RNF24, RNF32, RPL37, RPN1,
RPS12, RPS3, SACK1E, SCFD1, SCGB1D2, SCTR, SDK2, SEMA7A, SETBP1, SFRP5, SFT2D2, SFTPA2, SGSH, SH2D2A, SIRT7, SKAP2, SLC13A4, SLC29A3, SLC30A5, SLC5A5, SLC6A14, SLIT1, SMAD6, SMPD1, SNCA,
SNRNP200, SOX15, SP2, SPOCK2, SRD5A1, SRF, SRRM2, STAM, STK25, STS, SYDE1, TAF1, TBC1D17, TBKBP1, TBX4, TFEC, THEM6, THNSL1, TINF2, TJP1, TLL2, TMED5, TMEM50B, TMPRSS5, TNNT2,
TOE1, TOLLIP, TOMM40, TRGV5, TRIM52, TRMT61A, TUBB2A, TXLNG, UBXN4, UCKL1, UTP18, VENTXP1, VIL1, VPS28, VWA7, WTAP, ZBP1, ZBTB7A, ZFAND3, ZNF335, ZNF706, ZNF771, ZNF783, ZNF8, ZNF814
